LJP008 HT29 24H-rocilinostat-10
Homo sapiens, Enrichr library LINCS L1000 Chem Pert

Set type: genes differentially expressed after treatment with a drug or compound
Resource: https://clue.io/

Up-regulated or higher (113):
TNS3, TMSB15A, YPEL5, SUGCT, SULT1A1, MID1, FCGBP, GLS, CDKN1A, SIX1, EPHX1, PCSK1N, HSPA1A, CITED2, GLRX, NHERF1, ALDOC, NPIPB3, GSTA4, FOXO4, TUBA1A, CYFIP2, HSPA2, ADAMTS5, FADS3,
TOX, AMDHD2, CTSL, H1-2, BASP1, VWA5A, CP, TNC, MXI1, BAD, HLA-DPB1, LTA4H, SELENOP, MT1X, RPS4Y1, H3C10, PRSS23, C14orf132, SST, METRN, FBN2, NPC2, NEU1, ENO2, HLA-DRA,
HSPB1, FKBP1B, MT1H, PIK3CD, GULP1, CDKN1C, CSRP2, RPS6KA1, H3-3B, FADS1, RIMS3, MAN2B1, NOTCH2, VAT1, PXDN, GRN, CCN2, H4C8, TUSC3, MT2A, ARMCX1, ACTG2, AOX1, GNAI1, ASPH,
NEAT1, RTN3, MFAP5, ANXA5, IMPA2, TES, FUCA1, RAP2A, PROM1, TNNT1, DDAH2, SDC2, TFPI2, GRAMD2B, DBN1, H2BC5, PAPSS2, LMO2, QPCT, CCNG2, BLVRA, TSPAN3, NIPSNAP1, PEG10, SEPHS2,
PCMT1, HDGFL3, STXBP1, MT1HL1, NOTCH2NLA, MAN1A1, MT1F, CADM1, BLVRB, DDX3Y, FGF13, LYN, TNFSF10

Down-regulated or lower (80):
ABCE1, ALDH5A1, AUTS2, AZGP1, C1QBP, CKS1B, COCH, COL10A1, CYTIP, DCTD, DDX21, DPH2, EFS, EPN2, FASN, FGG, GPRC5A, GRWD1, GUSBP11, HLA-DQA1, HSPD1, IGF1, IGHM, IGKC, IGL,
IGLJ3, IGLL3P, JCHAIN, JPT2, KLK10, KLK11, KRT13, LGALS3BP, LYPLA1, MAP3K5, MCCC2, MCM2, MCM3, MRPL3, MSLN, MTHFD2, NCAPD3, NIBAN1, NR1H2, NUP62, ODC1, P4HTM, PAICS, PCBD1, PDLIM1,
POLE2, PPIF, PSAT1, PUM3, QDPR, RAD23B, RFC3, RIOX2, RPIA, RUBCNL, SCUBE2, SFTPA2, SFTPB, SIK1, SLC27A2, SLC35F2, SLC5A6, SLN, SMARCC1, SNRPB, SORL1, SRP72, STEAP1, TACSTD2, TFDP1,
TP53, TSPAN8, UBE2C, XBP1, XIST
